# LJP005 MDAMB231 3H-linsitinib-10

Organism: Homo sapiens
Source: Enrichr library LINCS L1000 Chem Pert
Set type: genes differentially expressed after treatment with a drug or compound
Resource: https://clue.io/

Up-regulated or higher (74):
- ADIRF (adipogenesis regulatory factor)
- SCNN1A (sodium channel epithelial 1 subunit alpha)
- MT1X (metallothionein 1X)
- DHRS3 (dehydrogenase/reductase 3)
- ZNF331 (zinc finger protein 331)
- CEMIP2 (cell migration inducing hyaluronidase 2)
- ARID4B (AT-rich interaction domain 4B)
- ANGPTL2 (angiopoietin like 2)
- RARRES1 (retinoic acid receptor responder 1)
- AKR1C2 (aldo-keto reductase family 1 member C2)
- MT1E (metallothionein 1E)
- SDHA (succinate dehydrogenase complex flavoprotein subunit A)
- NR3C1 (nuclear receptor subfamily 3 group C member 1)
- PSPH (phosphoserine phosphatase)
- CXCL12 (C-X-C motif chemokine ligand 12)
- FECH (ferrochelatase)
- FOXO1 (forkhead box O1)
- NFIL3 (nuclear factor, interleukin 3 regulated)
- DDIT4 (DNA damage inducible transcript 4)
- RXRA (retinoid X receptor alpha)
- CREM (cAMP responsive element modulator)
- H1-0 (H1.0 linker histone)
- SELENOW (selenoprotein W)
- LAMA3 (laminin subunit alpha 3)
- GSN (gelsolin)
- AKR1C1 (aldo-keto reductase family 1 member C1)
- ID3 (inhibitor of DNA binding 3)
- ARL4C (ARF like GTPase 4C)
- AKR1C3 (aldo-keto reductase family 1 member C3)
- ZMIZ1 (zinc finger MIZ-type containing 1)
- MT1HL1 (metallothionein 1H like 1)
- SIK1 (salt inducible kinase 1)
- BASP1 (brain abundant membrane attached signal protein 1)
- MT1F (metallothionein 1F)
- TNS1 (tensin 1)
- EPAS1 (endothelial PAS domain protein 1)
- CD8A (CD8 subunit alpha)
- PTCH1 (patched 1)
- MT1G (metallothionein 1G)
- NEFH (neurofilament heavy chain)
- IL1R1 (interleukin 1 receptor type 1)
- NR4A2 (nuclear receptor subfamily 4 group A member 2)
- MXI1 (MAX interactor 1, dimerization protein)
- PPOX (protoporphyrinogen oxidase)
- FBLN1 (fibulin 1)
- CDKN1A (cyclin dependent kinase inhibitor 1A)
- TCF4 (transcription factor 4)
- ABL1 (ABL proto-oncogene 1, non-receptor tyrosine kinase)
- CSF2RB (colony stimulating factor 2 receptor subunit beta)
- LXN (latexin)
- PLPP3 (phospholipid phosphatase 3)
- CDKN1B (cyclin dependent kinase inhibitor 1B)
- MSX1 (msh homeobox 1)
- IGL (immunoglobulin lambda locus)
- ACKR3 (atypical chemokine receptor 3)
- HTRA1 (HtrA serine peptidase 1)
- LPAR6 (lysophosphatidic acid receptor 6)
- GAS1 (growth arrest specific 1)
- SLC2A3 (solute carrier family 2 member 3)
- CRISPLD2 (cysteine rich secretory protein LCCL domain containing 2)
- GLUL (glutamate-ammonia ligase)
- MT1H (metallothionein 1H)
- NFKBIA (NFKB inhibitor alpha)
- RGL1 (ral guanine nucleotide dissociation stimulator like 1)
- MT1M (metallothionein 1M)
- CEBPD (CCAAT enhancer binding protein delta)
- GATA3 (GATA binding protein 3)
- CXCL9 (C-X-C motif chemokine ligand 9)
- MED1 (mediator complex subunit 1)
- COL5A1 (collagen type V alpha 1 chain)
- CCL5 (C-C motif chemokine ligand 5)
- GZMB (granzyme B)
- SLC7A1 (solute carrier family 7 member 1)
- EIF5A (eukaryotic translation initiation factor 5A)

Down-regulated or lower (55):
ACOX2 ADRB2 AGR2 ALB ALOX5AP ARHGDIB ARHGEF2 BHLHE40 C4BPA CCND1 CES1 CPVL DDAH1 ENC1 EREG F2RL1 FOSL1 GLIPR1 HES1 HMGA2 HMGCS1 HOPX IGFBP2 ITGA4 JAG1
LTF MAP7 MMP7 MYB MYBL1 MYC NAV3 NOTCH2 NPY1R PDZK1 PHLDA2 PLAC8 PLAT PRKAR2B RAB32 RRS1 SCRG1 SERPINE2 SERTAD2 SFTPB SLC1A1 SORL1 SPINK2 SPP1 STX1A
TF TFF1 TM4SF1 TMEM158 VAV3
